# Cloxacillin (sodium)_KATO III

Organism: Homo sapiens
Source: Harmonizome dataset Tahoe Therapeutics Tahoe 100M Perturbation Atlas
Set type: drug perturbation
Association: gene-drug perturbation associations by differential expression of gene following drug perturbation
Measurement: gene expression by RNA-seq

Cloxacillin (sodium) perturbation in KATO III cell line (Tahoe Therapeutics)

Increased expression (100):
- PDIA3 (protein disulfide isomerase family A member 3)
- HSPA5 (heat shock protein family A (Hsp70) member 5)
- ANXA1 (annexin A1)
- HSP90B1 (heat shock protein 90 beta family member 1)
- HSP90AB1 (heat shock protein 90 alpha family class B member 1)
- PGK1 (phosphoglycerate kinase 1)
- MBNL2 (muscleblind like splicing regulator 2)
- PDIA6 (protein disulfide isomerase family A member 6)
- GOLGA4 (golgin A4)
- EZR (ezrin)
- ERO1A (endoplasmic reticulum oxidoreductase 1 alpha)
- FTH1 (ferritin heavy chain 1)
- NEDD9 (neural precursor cell expressed, developmentally down-regulated 9)
- ENO1 (enolase 1)
- MYH9 (myosin heavy chain 9)
- HSP90AA1 (heat shock protein 90 alpha family class A member 1)
- P4HA1 (prolyl 4-hydroxylase subunit alpha 1)
- EEPD1 (endonuclease/exonuclease/phosphatase family domain containing 1)
- NDRG1 (N-myc downstream regulated 1)
- CEMIP (cell migration inducing hyaluronidase 1)
- ITGA6 (integrin subunit alpha 6)
- EIF4A2 (eukaryotic translation initiation factor 4A2)
- FTL (ferritin light chain)
- CANX (calnexin)
- AKAP13 (A-kinase anchoring protein 13)
- RTN4 (reticulon 4)
- MAML2 (mastermind like transcriptional coactivator 2)
- B2M (beta-2-microglobulin)
- VEGFA (vascular endothelial growth factor A)
- ESYT2 (extended synaptotagmin 2)
- PKM (pyruvate kinase M1/2)
- TXNRD1 (thioredoxin reductase 1)
- EMP1 (epithelial membrane protein 1)
- ADAM9 (ADAM metallopeptidase domain 9)
- FAM13A (family with sequence similarity 13 member A)
- APLP2 (amyloid beta precursor like protein 2)
- ASPH (aspartate beta-hydroxylase)
- RPS6 (ribosomal protein S6)
- TES (testin LIM domain protein)
- PPP2R2A (protein phosphatase 2 regulatory subunit Balpha)
- KDM2A (lysine demethylase 2A)
- SFTPA2 (surfactant protein A2)
- KDM3A (lysine demethylase 3A)
- PPP1R15A (protein phosphatase 1 regulatory subunit 15A)
- TPM3 (tropomyosin 3)
- SYNE2 (spectrin repeat containing nuclear envelope protein 2)
- PTPN12 (protein tyrosine phosphatase non-receptor type 12)
- EIF1 (eukaryotic translation initiation factor 1)
- CDK6 (cyclin dependent kinase 6)
- TPD52 (tumor protein D52)
- ERRFI1 (ERBB receptor feedback inhibitor 1)
- AGR3 (anterior gradient 3, protein disulphide isomerase family member)
- LCN2 (lipocalin 2)
- RAB6A (RAB6A, member RAS oncogene family)
- YEATS2 (YEATS domain containing 2)
- ZNF292 (zinc finger protein 292)
- SLC2A1 (solute carrier family 2 member 1)
- WDR45B (WD repeat domain 45B)
- KTN1 (kinectin 1)
- TAF15 (TATA-box binding protein associated factor 15)
- CCNY (cyclin Y)
- MINDY2 (MINDY lysine 48 deubiquitinase 2)
- ANXA2 (annexin A2)
- FHIP1A (FHF complex subunit HOOK interacting protein 1A)
- ARF4 (ARF GTPase 4)
- HSPA8 (heat shock protein family A (Hsp70) member 8)
- HYOU1 (hypoxia up-regulated 1)
- PFKFB3 (6-phosphofructo-2-kinase/fructose-2,6-biphosphatase 3)
- PFKP (phosphofructokinase, platelet)
- GCLC (glutamate-cysteine ligase catalytic subunit)
- TMF1 (TATA element modulatory factor 1)
- JMJD1C (jumonji domain containing 1C)
- NPM1 (nucleophosmin 1)
- LRRFIP1 (LRR binding FLII interacting protein 1)
- BRD4 (bromodomain containing 4)
- UGCG (UDP-glucose ceramide glucosyltransferase)
- DSTN (destrin, actin depolymerizing factor)
- DYNLT3 (dynein light chain Tctex-type 3)
- ARHGAP12 (Rho GTPase activating protein 12)
- FNDC3B (fibronectin type III domain containing 3B)
- DSPP (dentin sialophosphoprotein)
- USP9X (ubiquitin specific peptidase 9 X-linked)
- FAT1 (FAT atypical cadherin 1)
- KMT2E (lysine methyltransferase 2E (inactive))
- HNRNPA1 (heterogeneous nuclear ribonucleoprotein A1)
- CALU (calumenin)
- RIN2 (Ras and Rab interactor 2)
- MBOAT2 (membrane bound glycerophospholipid O-acyltransferase 2)
- SRRM2 (serine/arginine repetitive matrix 2)
- HSPA9 (heat shock protein family A (Hsp70) member 9)
- TNIK (TRAF2 and NCK interacting kinase)
- HSPD1 (heat shock protein family D (Hsp60) member 1)
- FXR1 (FMR1 autosomal homolog 1)
- BNIP3L (BCL2 interacting protein 3 like)
- USP34 (ubiquitin specific peptidase 34)
- H1-0 (H1.0 linker histone)
- PDS5A (PDS5 cohesin associated factor A)
- HM13 (histocompatibility minor 13)
- YWHAG (tyrosine 3-monooxygenase/tryptophan 5-monooxygenase activation protein gamma)
- SMARCC1 (SWI/SNF related BAF chromatin remodeling complex subunit C1)

Decreased expression (100):
TMSB10, TPT1, RRBP1, S100A10, RPL23, RPS24, RPLP1, ACTG1, SH3RF1, TAX1BP1, ZC3H12B, MUC17, S100A9, CD55, ARL6IP1, KRT18, HLA-C, S100A6, NEDD4L, CTNNB1, ACTN4, EPB41L1, JUP, VCL, C6orf62,
PRSS3, PTMA, LMO7, RPS19, MYL12B, KLF5, SLCO1B3-SLCO1B7, PLSCR1, PHF14, SLC7A11, HLA-E, KLF6, H3-3B, ATF7IP2, NCOA7, CALM2, RPL35A, HNRNPA2B1, RPS21, INTS6, CAPN8, RPLP2, MYOF, RPL8, SLC20A2,
RPL28, ITGA2, TMEM45B, SLC38A2, DDX5, ARPC1B, HNRNPH1, AKAP9, BPTF, CDK12, HMGA1, ATF5, LOC102724023, ZBTB7A, CATSPERB, PTPRK, GSTP1, TNRC18, OSBPL10, ZFP36L2, KRT17, YWHAB, PNRC1, LURAP1L, RB1CC1,
ITFG1, CALM1, COXFA4, POF1B, FDFT1, LHFPL2, SH3D19, CLTA, MED13L, NUCKS1, ALDOC, IER3, HMGB1, RBBP6, FBXW7, RPL32, EIF4G3, LAMB3, ADAM32, CTBP2, LASP1, CFAP44, PPP6R3, TUBB4B, RASAL2
